# DKK2

Organism: Homo sapiens
Source: Harmonizome dataset LINCS L1000 CMAP CRISPR Knockout Consensus Signatures
Set type: gene perturbation
Association: gene-gene associations by differential expression of gene A following perturbation of gene B
Measurement: gene expression by L1000 assay

dickkopf WNT signaling pathway inhibitor 2. This gene encodes a protein that is a member of the dickkopf family. The secreted protein contains two cysteine rich regions and is involved in embryonic development through its interactions with the Wnt signaling pathway. It can act as either an agonist or antagonist of Wnt/beta-catenin signaling, depending on the cellular context and the presence of the co-factor kremen 2. Activity of this protein is also modulated by binding to the Wnt co-receptor LDL-receptor related protein 6 (LRP6). [provided by RefSeq, Jul 2008] (NCBI Entrez Gene Database, 27123)

Increased expression (249):
RNF167, IFI27, COG7, TNFAIP3, LTB, AKAP12, KRT14, TACSTD2, NEBL, PEG10, SPRED2, LPAR6, XIC, IFI44L, ABLIM1, UCHL1, SELL, MAL, ANXA1, CCN2, PLCB1, ADGRL2, MT1E, IKBKE, GYPC,
ISG20, PTPRM, CX3CL1, DPYD, TRIM22, FZD6, STK10, IFI16, CXCL8, FHL1, LCN2, ATF3, CCL20, IL6ST, FOXG1, GIMAP6, TRPS1, RRS1, ROBO1, GNAS, ACTG2, IER3, IFI44, CDH2, FOSB,
RETREG1, TMED9, FABP7, AQP3, CTSC, LAMP3, RCAN1, RGCC, FOS, FLRT3, MT1HL1, CNTN1, LCP1, PDZD2, ATP6V1D, DLST, TARBP1, MSMB, HERC6, LDLRAD4, USP18, MVP, CRABP2, DKK3, NOX4,
CD52, SRPX2, TSPYL5, ARHGEF6, NEK7, CD59, LZTS3, NPIPB3, IGFBP2, ZNF91, PRMT1, MT2A, ACP5, OPTN, SERPINA3, SPARC, SP100, SP110, IL32, ACAA1, YPEL5, CYP4B1, FMO2, KRT15, GIMAP4,
NFKBIA, RBM3, SVIL, ISG15, CD27, IPO7, HOPX, ASCL1, CTSS, PEG3, GPRC5A, LGMN, IFITM1, EDN1, NRIP3, PIP5K1A, TFPI, DIPK1A, CDKN1A, SPAG16, ANXA2P2, AOX1, RGS4, RSL1D1, ARID4A,
MME, SERPINB2, DNAJC7, MMP7, MGP, WFDC2, PNMA2, RASGRP1, FRMD4B, CEBPD, AP1S2, PIK3CD, MX1, ADH1B, SPART, FGF13, GABRP, SINHCAF, CDC42, BAX, RRAS2, MCL1, GCH1, ZMAT3, RARRES1,
TFPI2, NCKAP1L, MT1X, PLS3, FAM171A1, KRT7, BST2, TMEM230, NAP1L1, ARHGAP15, ZC2HC1A, PPP1R15A, TMEM100, MT1H, HBEGF, ABCG2, MT1G, ALCAM, TAGLN2, NPR1, C7, FKBP10, CBFB, EIF5, AKIRIN1,
FN1, DNTT, CFI, RMND1, ZNF706, SORBS1, ICAM2, B4GALT6, CMAHP, PLN, EIF3M, TCEAL1, C1orf54, UGP2, IFITM3, OAS1, SERPINA5, FAS, CDH3, EMP1, RIPOR2, LAMC2, TJP2, SNHG32, AKAP8,
GASK1B, LY96, NR2F2, GDI2, DNAJC10, ERBB4, FAIM, SPOCK2, CCR5, MCAM, IFI6, KRT18, RALA, HSPB1, BAALC, GTPBP8, EIF2S3, FLI1, NEDD9, ARHGDIB, YWHAZ, C1QBP, USP14, GALNT6, FILIP1L,
NMRK1, RFTN1, RAP1B, TLR4, KLF6, CD200, CCL17, MT1F, HIVEP2, ANG, LEPROT, MAFF, FOXC1, IFIH1, PLEKHO1, ZNF652, RIGI, ERAP2, PLLP, KCTD12, AKT3, CIAO2B, CRYAB, EPN2

Decreased expression (249):
MAP7 HERPUD1 HSD17B2 TIMM22 EIF1AY TMSB15A CHAC1 TPSAB1 RRAGA TFF3 KDM5D FOXM1 CA2 FBXO11 CBX1 FGFR3 TGFB1 REEP1 ID2 ZBTB18 CLC TOB1 SELENOP CLU PPP3CA
FST KRT19 SLC37A4 NTS HAUS3 ATP5MF TCN1 HEPH UAP1 SLC39A14 MET SERPINE2 TMEM158 FBLN1 IGFBP1 RPS4Y1 ELN NMU RBM6 PRC1 METRN H1-2 AGR2 PMP22 SCGB1D2
CNOT4 DAAM2 SKIC2 DDX3Y SLCO4A1 KIF20A LRP8 SLC29A1 GALNT3 SLC7A5 ENPP2 ADO VAMP1 SLC6A8 PFKL ELOB AKT1 C11orf24 MAT2A ABCC4 TBC1D16 SKP2 HK2 CCNF TPD52L1
CDK2AP1 PTCH1 SPON2 OLFM1 BMP4 PMEL CRISPLD2 TK1 GREM1 CHN1 CPS1 MCM5 OLFM4 SRD5A1 DTX4 CEACAM6 HMGB1 VCAM1 GALNT10 ISYNA1 STEAP3 ANXA4 TXNIP INHBB ATP5ME
THAP9-AS1 COMP MS4A3 TENT5C ENPP1 FTH1 DEFA4 AKR7A2 RUNX3 ARNT2 ATMIN SAMSN1 PRODH GAS6 SLC38A1 DHCR7 DKFZP586I1420 MIOS TIMELESS CEBPA IGFBP5 DNAJA3 HMGN3 PPA2 ST18
TNFSF13B DDAH1 CENPM L1CAM HMGN5 ETS2 HMGB2 MAN2A1 GEMIN4 PPL GUSB MXRA5 FKBP11 PLCB3 AURKA NSD2 GOLIM4 COL5A1 ATP6V0A1 DBF4 TTC3 RTN2 MTCL1 SOX9 KIF18B
TECR TLCD3A LRRC15 PERP HMGCS2 RBM10 CDKN1C SEPTIN11 FBXO41 IMPA2 SLC75A1 UQCRQ MAEA PXN COX7B NINJ2 S100P KANK2 PILRB GABRE PRG2 PDZK1 SPINT2 FANCG SLC30A1
PRRC2A KIAA0513 ATP2A3 FOCAD PGRMC2 PLXNB2 IDO1 RAB9A TACC3 UBA1 ACAD8 DDX46 GCN1 NDUFA6 PRDX2 FGFR2 THOC6 CDCA4 GALNT12 MEN1 ZNF329 SMARCA4 SLC20A1 ZMIZ1 NUSAP1
SAP30 TGFBI NDUFV1 PLEC PWP2 GSTM3 DHX15 CREG1 CENPU GPI FIS1 GOLM1 CTSG CEACAM8 RXRA LRFN4 FOXD1 CDT1 ADAM28 SV2B ITGB4 PDE4A ELANE RBM14 FAM30A
SMARCA5 GRAMD4 PLEK ACO2 IGHMBP2 COL6A2 PLXNC1 CHI3L1 JCHAIN SLC3A2 NOAZFP LBR PDE1A FEN1 CPA3 IRAG2 NECTIN3 HSD17B8 HSD17B4 AZU1 SULT1C2 ST6GALNAC2 EML3 XAB2

Link: https://ncbi.nlm.nih.gov/gene/27123
